Doxycycline (monohydrate)_C-33 A
Homo sapiens, Harmonizome dataset Tahoe Therapeutics Tahoe 100M Perturbation Atlas

Doxycycline (monohydrate) perturbation in C-33 A cell line (Tahoe Therapeutics)

Set type: drug perturbation
Association: gene-drug perturbation associations by differential expression of gene following drug perturbation
Measurement: gene expression by RNA-seq

Increased expression (100):
- UBR5 (ubiquitin protein ligase E3 component n-recognin 5)
- KMT2C (lysine methyltransferase 2C)
- FMNL2 (formin like 2)
- NEBL (nebulette)
- ARHGAP32 (Rho GTPase activating protein 32)
- ATP11A (ATPase phospholipid transporting 11A)
- SLIT2 (slit guidance ligand 2)
- COL5A2 (collagen type V alpha 2 chain)
- KDM6A (lysine demethylase 6A)
- NUP58 (nucleoporin 58)
- TRIO (trio Rho guanine nucleotide exchange factor)
- ZNF292 (zinc finger protein 292)
- CTNNA2 (catenin alpha 2)
- YEATS2 (YEATS domain containing 2)
- SREBF2 (sterol regulatory element binding transcription factor 2)
- HSP90AB1 (heat shock protein 90 alpha family class B member 1)
- ATRN (attractin)
- PIAS2 (protein inhibitor of activated STAT 2)
- PUS7 (pseudouridine synthase 7)
- CNOT1 (CCR4-NOT transcription complex subunit 1)
- HNRNPR (heterogeneous nuclear ribonucleoprotein R)
- MLLT10 (MLLT10 histone lysine methyltransferase DOT1L cofactor)
- CASC3 (CASC3 exon junction complex subunit)
- FXR1 (FMR1 autosomal homolog 1)
- ZCCHC7 (zinc finger CCHC-type containing 7)
- GBE1 (1,4-alpha-glucan branching enzyme 1)
- NGLY1 (N-glycanase 1)
- BRWD1 (bromodomain and WD repeat domain containing 1)
- USP9X (ubiquitin specific peptidase 9 X-linked)
- DYNC2H1 (dynein cytoplasmic 2 heavy chain 1)
- VPS13A (vacuolar protein sorting 13 homolog A)
- DYRK1A (dual specificity tyrosine phosphorylation regulated kinase 1A)
- ZNF326 (zinc finger protein 326)
- PUM2 (pumilio RNA binding family member 2)
- PGAP1 (post-GPI attachment to proteins inositol deacylase 1)
- PDK3 (pyruvate dehydrogenase kinase 3)
- RPS6KB1 (ribosomal protein S6 kinase B1)
- KDM1A (lysine demethylase 1A)
- FAT1 (FAT atypical cadherin 1)
- LRPPRC (leucine rich pentatricopeptide repeat containing)
- CAMTA1 (calmodulin binding transcription activator 1)
- TBCD (tubulin folding cofactor D)
- MDN1 (midasin AAA ATPase 1)
- YAP1 (Yes1 associated transcriptional regulator)
- HELZ (helicase with zinc finger)
- SMG1 (SMG1 nonsense mediated mRNA decay associated PI3K related kinase)
- HSPA8 (heat shock protein family A (Hsp70) member 8)
- KIF1B (kinesin family member 1B)
- ESYT2 (extended synaptotagmin 2)
- GYS1 (glycogen synthase 1)
- ZNF608 (zinc finger protein 608)
- IGF2BP2 (insulin like growth factor 2 mRNA binding protein 2)
- AHCTF1 (AT-hook containing transcription factor 1)
- CCNY (cyclin Y)
- MEF2A (myocyte enhancer factor 2A)
- PYGL (glycogen phosphorylase L)
- BACH2 (BACH transcriptional regulator 2)
- TOP2B (DNA topoisomerase II beta)
- CHD1 (chromodomain helicase DNA binding protein 1)
- NCKAP1 (NCK associated protein 1)
- WDFY3 (WD repeat and FYVE domain containing 3)
- AKT3 (AKT serine/threonine kinase 3)
- HSPA9 (heat shock protein family A (Hsp70) member 9)
- FAR1 (fatty acyl-CoA reductase 1)
- HELLS (helicase, lymphoid specific)
- ANKRD36 (ankyrin repeat domain 36)
- ADAM9 (ADAM metallopeptidase domain 9)
- LUC7L2 (LUC7 like 2, pre-mRNA splicing factor)
- EEF1A1 (eukaryotic translation elongation factor 1 alpha 1)
- EZH2 (enhancer of zeste 2 polycomb repressive complex 2 subunit)
- NAA16 (N-alpha-acetyltransferase 16, NatA auxiliary subunit)
- NAA25 (N-alpha-acetyltransferase 25, NatB auxiliary subunit)
- ATP2A2 (ATPase sarcoplasmic/endoplasmic reticulum Ca2+ transporting 2)
- KCMF1 (potassium channel modulatory factor 1)
- SLK (STE20 like kinase)
- RBPJ (recombination signal binding protein for immunoglobulin kappa J region)
- ALDH7A1 (aldehyde dehydrogenase 7 family member A1)
- NRG1 (neuregulin 1)
- JMY (junction mediating and regulatory protein, p53 cofactor)
- PPP1CB (protein phosphatase 1 catalytic subunit beta)
- SCAF4 (SR-related CTD associated factor 4)
- PALS2 (protein associated with LIN7 2, MAGUK p55 family member)
- TENM3 (teneurin transmembrane protein 3)
- DHX15 (DEAH-box helicase 15)
- DENR (density regulated re-initiation and release factor)
- CCNT2 (cyclin T2)
- WDR43 (WD repeat domain 43)
- DYNC1H1 (dynein cytoplasmic 1 heavy chain 1)
- ANP32A (acidic nuclear phosphoprotein 32 family member A)
- STRN3 (striatin 3)
- UBE3A (ubiquitin protein ligase E3A)
- RANBP17 (RAN binding protein 17)
- CITED2 (Cbp/p300 interacting transactivator with ED-rich tail 2)
- EIF4B (eukaryotic translation initiation factor 4B)
- VEGFC (vascular endothelial growth factor C)
- HNRNPA3 (heterogeneous nuclear ribonucleoprotein A3)
- ZEB1 (zinc finger E-box binding homeobox 1)
- OGT (O-linked N-acetylglucosamine (GlcNAc) transferase)
- ZNF638 (zinc finger protein 638)
- OSBPL10 (oxysterol binding protein like 10)

Decreased expression (100):
GAPDH, RPS8, PTMA, RPLP1, RPS6, RPL11, IFI6, TMSB10, ACTG1, STAT1, RPLP2, RPS19, RPL23, RPS21, RPL31, TPT1, RPL37A, RPL28, RPS29, RPL12, RPL34, RPS11, RPS3, RPS24, RPL26,
SOX4, RPL9, NR2F1, GNAS, RPL19, HSP90AA1, RPL32, RPL36, VCL, B2M, RPS4X, RPS13, RPS5, RPS23, RPL5, RPL35A, RPS25, PNISR, MYL12B, FTL, RPS15, RPS27A, RPL7A, RPL13A, ISG15,
RPL37, RPS16, RPL8, RPS12, RPS17, DEK, LOC112694756, HMGB1, RPL38, ENO1, EGR1, CENPF, EIF2AK2, HNRNPH1, RPLP0, RPL17-C18orf32, RPL36A, MT2A, ARL6IP1, PSMA7, PABPC1, EIF1, TPI1, VIM, JMJD1C,
S100A9, HLA-B, RPS14, RPL18, NAP1L1, RPL27A, RPS20, SEPTIN7, ADGRG6, EIF4G3, PDE4D, PABPN1, RPS27, RIGI, RACK1, RPS28, UQCRB, H1-0, NUCKS1, KHDRBS1, ERBB4, RPL30, SEMA3D, MYL12A, NFIA
